Vinblastine (sulfate)_BT-474
Homo sapiens, Harmonizome dataset Tahoe Therapeutics Tahoe 100M Perturbation Atlas

Vinblastine (sulfate) perturbation in BT-474 cell line (Tahoe Therapeutics)

Set type: drug perturbation
Association: gene-drug perturbation associations by differential expression of gene following drug perturbation
Measurement: gene expression by RNA-seq

Increased expression (100):
- NCOA3 (nuclear receptor coactivator 3)
- FBXL20 (F-box and leucine rich repeat protein 20)
- ZMYND8 (zinc finger MYND-type containing 8)
- INTS6 (integrator complex subunit 6)
- CEP250 (centrosomal protein 250)
- DTNA (dystrobrevin alpha)
- PPP6R3 (protein phosphatase 6 regulatory subunit 3)
- GBE1 (1,4-alpha-glucan branching enzyme 1)
- TRIO (trio Rho guanine nucleotide exchange factor)
- GRB10 (growth factor receptor bound protein 10)
- ITCH (itchy E3 ubiquitin protein ligase)
- VMP1 (vacuole membrane protein 1)
- LIMCH1 (LIM and calponin homology domains 1)
- HNRNPC (heterogeneous nuclear ribonucleoprotein C)
- LUC7L3 (LUC7 like 3 pre-mRNA splicing factor)
- AGAP1 (ArfGAP with GTPase domain, ankyrin repeat and PH domain 1)
- ARIH1 (ariadne RBR E3 ubiquitin protein ligase 1)
- TBC1D8 (TBC1 domain family member 8)
- CTNNA1 (catenin alpha 1)
- RPS6KB1 (ribosomal protein S6 kinase B1)
- VCL (vinculin)
- CDK12 (cyclin dependent kinase 12)
- ZSWIM6 (zinc finger SWIM-type containing 6)
- CCNY (cyclin Y)
- PARP14 (poly(ADP-ribose) polymerase family member 14)
- RTN3 (reticulon 3)
- BBX (BBX high mobility group box domain containing)
- LPP (LIM domain containing preferred translocation partner in lipoma)
- SP100 (SP100 nuclear body protein)
- CBFA2T2 (CBFA2/RUNX1 partner transcriptional co-repressor 2)
- NEBL (nebulette)
- CSNK1A1 (casein kinase 1 alpha 1)
- ZHX2 (zinc fingers and homeoboxes 2)
- CATSPERB (catsper channel auxiliary subunit beta)
- KRT86 (keratin 86)
- FNDC3B (fibronectin type III domain containing 3B)
- TMTC2 (transmembrane O-mannosyltransferase targeting cadherins 2)
- NEDD4L (NEDD4 like E3 ubiquitin protein ligase)
- FOXO3 (forkhead box O3)
- TPD52 (tumor protein D52)
- KDM2A (lysine demethylase 2A)
- RAD51B (RAD51 paralog B)
- UBR5 (ubiquitin protein ligase E3 component n-recognin 5)
- HELZ (helicase with zinc finger)
- SMG1 (SMG1 nonsense mediated mRNA decay associated PI3K related kinase)
- ADIPOR2 (adiponectin receptor 2)
- ANKRD11 (ankyrin repeat domain 11)
- FAM13A (family with sequence similarity 13 member A)
- PTPRK (protein tyrosine phosphatase receptor type K)
- ATF6 (activating transcription factor 6)
- FNDC3A (fibronectin type III domain containing 3A)
- CNOT1 (CCR4-NOT transcription complex subunit 1)
- TRPS1 (transcriptional repressor GATA binding 1)
- CDK13 (cyclin dependent kinase 13)
- ATAD2 (ATPase family AAA domain containing 2)
- KMT2C (lysine methyltransferase 2C)
- SMCHD1 (structural maintenance of chromosomes flexible hinge domain containing 1)
- MSI2 (musashi RNA binding protein 2)
- CLTC (clathrin heavy chain)
- PDLIM5 (PDZ and LIM domain 5)
- KMT2E (lysine methyltransferase 2E (inactive))
- PACSIN2 (protein kinase C and casein kinase substrate in neurons 2)
- RCOR1 (REST corepressor 1)
- USO1 (USO1 vesicle transport factor)
- IMMP2L (inner mitochondrial membrane peptidase subunit 2)
- APPBP2 (amyloid beta precursor protein binding protein 2)
- YAP1 (Yes1 associated transcriptional regulator)
- RERE (arginine-glutamic acid dipeptide repeats)
- TBL1XR1 (TBL1X/Y related 1)
- EGLN3 (egl-9 family hypoxia inducible factor 3)
- ARID4B (AT-rich interaction domain 4B)
- EFNA5 (ephrin A5)
- ANKRD17 (ankyrin repeat domain 17)
- EHMT1 (euchromatic histone lysine methyltransferase 1)
- NDUFAF6 (NADH:ubiquinone oxidoreductase complex assembly factor 6)
- SHROOM3 (shroom family member 3)
- AEBP2 (AE binding protein 2)
- ZNF207 (zinc finger protein 207)
- PUM2 (pumilio RNA binding family member 2)
- GOLGB1 (golgin B1)
- GMDS (GDP-mannose 4,6-dehydratase)
- UBE2E2 (ubiquitin conjugating enzyme E2 E2)
- EZH2 (enhancer of zeste 2 polycomb repressive complex 2 subunit)
- LARGE1 (LARGE xylosyl- and glucuronyltransferase 1)
- STXBP4 (syntaxin binding protein 4)
- SEC31A (SEC31 homolog A, COPII component)
- SAMD4A (sterile alpha motif domain containing 4A)
- BAZ1A (bromodomain adjacent to zinc finger domain 1A)
- EXOC4 (exocyst complex component 4)
- LARP4B (La ribonucleoprotein 4B)
- FHIP1A (FHF complex subunit HOOK interacting protein 1A)
- ZNF292 (zinc finger protein 292)
- HIPK2 (homeodomain interacting protein kinase 2)
- PARD3 (par-3 family cell polarity regulator)
- FNIP1 (folliculin interacting protein 1)
- FAM219A (family with sequence similarity 219 member A)
- PRELID2 (PRELI domain containing 2)
- ATP1A4 (ATPase Na+/K+ transporting subunit alpha 4)
- RC3H1 (ring finger and CCCH-type domains 1)
- LRRFIP1 (LRR binding FLII interacting protein 1)

Decreased expression (100):
- RPL23 (ribosomal protein L23)
- RPL19 (ribosomal protein L19)
- PTMA (prothymosin alpha)
- TMSB10 (thymosin beta 10)
- YWHAB (tyrosine 3-monooxygenase/tryptophan 5-monooxygenase activation protein beta)
- RPS3 (ribosomal protein S3)
- RPL12 (ribosomal protein L12)
- FTH1 (ferritin heavy chain 1)
- SLC38A1 (solute carrier family 38 member 1)
- MT2A (metallothionein 2A)
- GAPDH (glyceraldehyde-3-phosphate dehydrogenase)
- ERBB2 (erb-b2 receptor tyrosine kinase 2)
- RPL35A (ribosomal protein L35a)
- HSP90AA1 (heat shock protein 90 alpha family class A member 1)
- RNF19A (ring finger protein 19A, RBR E3 ubiquitin protein ligase)
- TPT1 (tumor protein, translationally-controlled 1)
- RPS19 (ribosomal protein S19)
- TXNRD1 (thioredoxin reductase 1)
- HMGCS1 (3-hydroxy-3-methylglutaryl-CoA synthase 1)
- TMSB4X (thymosin beta 4 X-linked)
- ACTG1 (actin gamma 1)
- ITGA2 (integrin subunit alpha 2)
- MYL12B (myosin light chain 12B)
- RPS6 (ribosomal protein S6)
- RPS12 (ribosomal protein S12)
- RPS6KA3 (ribosomal protein S6 kinase A3)
- NTN4 (netrin 4)
- PFDN4 (prefoldin subunit 4)
- MYL12A (myosin light chain 12A)
- RPS8 (ribosomal protein S8)
- OSMR (oncostatin M receptor)
- S100A9 (S100 calcium binding protein A9)
- SET (SET nuclear proto-oncogene)
- RPL35 (ribosomal protein L35)
- RPL37 (ribosomal protein L37)
- AREG (amphiregulin)
- PHLDB2 (pleckstrin homology like domain family B member 2)
- PSMD3 (proteasome 26S subunit, non-ATPase 3)
- B2M (beta-2-microglobulin)
- KLF6 (KLF transcription factor 6)
- S100A14 (S100 calcium binding protein A14)
- EIF1 (eukaryotic translation initiation factor 1)
- KRT19 (keratin 19)
- RPL26 (ribosomal protein L26)
- FTL (ferritin light chain)
- SCD (stearoyl-CoA desaturase)
- ARL6IP1 (ARL6 interacting reticulophagy regulator 1)
- NUCKS1 (nuclear casein kinase and cyclin dependent kinase substrate 1)
- S100A8 (S100 calcium binding protein A8)
- CEMIP (cell migration inducing hyaluronidase 1)
- RPL8 (ribosomal protein L8)
- RPL34 (ribosomal protein L34)
- IGFBP5 (insulin like growth factor binding protein 5)
- RPS27 (ribosomal protein S27)
- SERPINB4 (serpin family B member 4)
- DSTN (destrin, actin depolymerizing factor)
- UQCRB (ubiquinol-cytochrome c reductase binding protein)
- CBX3 (chromobox 3)
- S100A6 (S100 calcium binding protein A6)
- RPLP2 (ribosomal protein lateral stalk subunit P2)
- RPL9 (ribosomal protein L9)
- RPL37A (ribosomal protein L37a)
- SERPINB3 (serpin family B member 3)
- ABCC3 (ATP binding cassette subfamily C member 3)
- RPS29 (ribosomal protein S29)
- CD63 (CD63 molecule)
- RPL36A (ribosomal protein L36a)
- RPL36 (ribosomal protein L36)
- VIM (vimentin)
- PABPC1 (poly(A) binding protein cytoplasmic 1)
- RACK1 (receptor for activated C kinase 1)
- RPS17 (ribosomal protein S17)
- ARHGAP29 (Rho GTPase activating protein 29)
- MUC6 (mucin 6, oligomeric mucus/gel-forming (gene/pseudogene))
- RPS2 (ribosomal protein S2)
- COX4I1 (cytochrome c oxidase subunit 4I1)
- RPL31 (ribosomal protein L31)
- RPL7 (ribosomal protein L7)
- CD55 (CD55 molecule (Cromer blood group))
- DDX5 (DEAD-box helicase 5)
- RPL32 (ribosomal protein L32)
- RPS14 (ribosomal protein S14)
- CALM2 (calmodulin 2)
- HIF1A (hypoxia inducible factor 1 subunit alpha)
- RPS24 (ribosomal protein S24)
- CALM1 (calmodulin 1)
- MIEN1 (migration and invasion enhancer 1)
- MLLT6 (MLLT6, PHD finger containing)
- SERF2 (small EDRK-rich factor 2)
- COX6C (cytochrome c oxidase subunit 6C)
- RPL7A (ribosomal protein L7a)
- ELF3 (E74 like ETS transcription factor 3)
- ASPH (aspartate beta-hydroxylase)
- EGR1 (early growth response 1)
- RPL30 (ribosomal protein L30)
- INPP4B (inositol polyphosphate-4-phosphatase type II B)
- RPL11 (ribosomal protein L11)
- RPL17-C18orf32 (RPL17-C18orf32 readthrough)
- YWHAZ (tyrosine 3-monooxygenase/tryptophan 5-monooxygenase activation protein zeta)
- S100A11 (S100 calcium binding protein A11)
